Organism: Homo sapiens
Source: Harmonizome dataset Carcinogenome Chemical Perturbation Carcinogenicity Signatures
Set type: small molecule perturbation
Association: gene-small molecule perturbation associations by differential expression of gene following small molecule perturbation
Measurement: gene expression by L1000 assay

Increased expression (13):
PPP1R13B INTS3 CCDC92 SLC25A13 RELB CASP2 ADO HBB CNRIP1 PKIG ALOX15 RFX5 MAMLD1

Decreased expression (11):
NPDC1, UFM1, KIF14, MAPKAPK3, PIH1D1, SLC5A6, SLC35A1, C2CD5, ADI1, CCDC86, RAD51C

Gene list: CRCGN017_MCF10A.TP53.M_24H:I24
methyleugenol 11.33 um perturbation at 24 h in MCF10A.TP53.M (Carcinogenome)
